Organism: Homo sapiens
Source: Harmonizome dataset NIBR DRUG-seq U2OS MoA Box Gene Expression Profiles
Set type: drug perturbation
Association: gene-drug perturbation associations by differential expression of gene following drug perturbation
Measurement: gene expression by RNA-seq

Increased expression (594):
GPX1, PHLDA2, MDK, HCFC1R1, GPNMB, GPX4, CCDC85B, SELENOM, RPS18, FDXR, SERPINE1, KRTAP2-3, MYL12A, RPS19, NNMT, PRDX1, LY6E, RNASEH2C, TP53I3, LARP6, SERF2, PARD6G, FAM89B, LAGE3, NENF,
CCN2, MYL6, DCXR, SH3BGRL3, CCT4, OAZ1, PPDPF, POLR2L, FTL, GDF15, C19orf33, RPS2, GPS2, PNPLA2, TMSB10, LCE1B, ISG15, FSCN1, PGF, PLK3, TK1, VSTM1, GAST, TSTD1, RPL18A,
TUBB2A, SELENOW, REXO2, COTL1, CDIP1, LCE1C, SUGCT, SAC3D1, BCL7C, CDPF1, LCE1E, C19orf12, ATOX1, BDH1, JUND, GSTP1, RPP21, DDTL, SPHK1, JPT1, AVPI1, MYL9, IER3, IFI30, C1orf122,
LCN15, NGFR, MAFK, STARD10, TUBA4A, CNFN, DGAT1, DENND10, RRAS, RABAC1, HES6, PHLDA3, QPRT, SLC25A39, NINJ1, IGF1R, PTMS, NAXE, CAMK2N1, NECTIN4, MIEN1, SMIM29, CCL26, SLC6A8, S100A4,
SERTAD1, NEDD4L, HEXIM1, RPP25L, LMNA, MSX1, EHD1, LRATD1, RHOB, DUSP12, EGFL7, CREB5, PIDD1, TAGLN, RTL8C, CLTB, POP7, RPLP1, TCTA, LRPAP1, PHPT1, ARID5A, TMEM158, IER5, LRRC8A,
APLP1, BOLA2B, SDC4, MED29, GUK1, TMEM147, TNS4, TMEM160, RFNG, HLA-E, MYEOV, MIMS2, C11orf24, MZT2A, NDRG1, BAX, IFI27L2, DUSP2, SCO2, LY6K, TSPYL2, MAFF, FLNC, BSG, BEX2,
ROMO1, BIK, GPX3, ZCCHC24, IRAK1, PSCA, KIAA1755, DEF8, MARCKSL1, TNFSF9, SCAND1, SYNGR1, SEC14L2, ALOX5, SMPD3, EI24, MAGED2, PLIN3, SOWAHC, MZT2B, SH3BP4, IL11, SRRT, RUNX2, KLF2,
WIPF1, TRNP1, NAA38, PTRH1, PTK2, CST3, PNKD, KRT6A, URGCP, NME3, MICA, YIF1A, PRXL2B, SNCG, PLXNB2, CSRP1, ALDOC, SERPING1, FDFT1, SYTL3, APRT, MCRIP1, TMEM54, CYSRT1, TLCD1,
FHL2, HLA-A, MVD, ACSS2, MKNK2, DMBT1, HRNR, HRCT1, RNASEH2A, YDJC, SPANXB1, RPS6KA1, SCRN2, DISP3, EVA1A, SH3D19, RBM38, AQP3, SLC25A21, SPTAN1, APOBEC3C, TMEM141, CIAO2B, S100A6, CYFIP2,
TMEM38A, BBC3, C8orf82, MAFA, DRAP1, MYL2, SMTN, SLC33A2, NECTIN2, TRAF4, S100A2, NDST2, GSTT2, NXN, SSH2, AGPAT2, ALPP, TUBB6, SLC52A2, ATP5IF1, SULF2, BCL2L1, POMGNT1, FAM177A1, COX14,
CARD19, MESP1, TP53I11, SLC25A1, VWA5B2, METRN, PRMT2IP, FOLR2, CD320, PLPP5, BLVRB, CNTFR, TIMP1, TENT5C, RPL10L, EXOC7, HOMER3, ETV4, VPS72, NECAB3, FLYWCH1, HAP1, DESI2, CIB1, KLC3,
FBXW5, ATP6V1F, P4HTM, CYB5R3, SACK1H, PRDX5, ROGDI, MAP2K3, IL32, S100A9, INSL4, CKB, CREB3L4, EPHX1, LEPROT, TMED1, PDLIM7, FOSB, FKBP2, SPRED3, CLEC11A, YIF1B, CTTN, UBE2M, TUBA1B,
C19orf81, UBB, TYRO3, TINAGL1, HLA-C, NDUFA13, C22orf39, HEPHL1, EID2B, FRG2, TMEM52, S100A13, WFDC3, BCL2L11, AKAP8L, MEA1, SIPA1, LMF2, HS6ST1, SNRNP25, CALB2, COX8A, CSRNP2, TSC22D4, COPZ2,
LRRC75B, TSLIG3C, SF3B5, CLU, CYGB, ATP6V0B, LIN37, BORCS8, RAD51C, TLNRD1, BTG2, OGFR, ENO3, SLC22A15, OCEL1, SIGMAR1, INPP5D, FOLR3, PEBP1, SERP1, SLC25A4, CACNB3, HELZ2, SPRR2A, RPL28,
KRT81, OST4, FNDC4, EPHA2, C1orf216, TP53I13, HPCAL1, COQ10A, RAB11FIP5, SLC29A3, KRT17, PGP, GAMT, PEX16, DENND2C, SLC12A4, ABHD14A, C5orf46, KCNAB2, RAET1L, GNB2, RAB17, HSPB1, PAG1, RBCK1,
UBE2QL1, RRP9, KISS1, GGTLC2, NRIP3, SPNS1, RAET1G, TAGLN2, NDUFA3, MRPL34, FOS, GSTM3, MDFI, ZNF485, UCP2, SERINC2, KANK3, RPUSD2, GRINA, SELENOH, IGFL2, NME4, SLC16A6, DUSP10, PINK1,
HMOX1, SESN2, RPUSD3, COPRS, PRAF2, ADM, INHBA, EIF4A3, VASN, CRISPLD2, EMD, GAPDH, QDPR, CYBC1, RNF24, CD81, LRRC38, C11orf68, GCAT, FAM185A, DNLZ, MT1X, IGFBP6, SLC52A1, C11orf86,
OLIG2, MOSPD3, BCKDK, C11orf96, FAM219A, RHOC, JDP2, ADAT3, BEST3, MMP24, GRN, GPSM1, GRIN2C, AP2M1, RTL8A, NRSN2, HSD17B8, NCAPG, PEX19, AAK1, ZG16B, LACC1, GALK1, NDUFB2, DGAT2,
GSTK1, CD70, YPEL3, MFAP2, TMPRSS5, COMMD5, SAA2, FNIP1, AUP1, KIFC2, JUP, CAMK1, RPS15, KIF19, MXD4, DHCR7, PRR20G, CDA, NEURL1, SLC30A3, KCNF1, CHAMP1, SYCE1L, MRPS26, TAGLN3,
HDAC5, CNPY2, WWOX, AEN, RALY, EMP2, MARVELD1, GYS1, FKBP1A, CDK2AP1, ISCU, CBX4, ADAMTSL1, MFGE8, PAXX, KRT7, MRPL41, ZNF707, KCTD17, SLC7A7, CLIC3, SLAMF9, FAM222A, TAF10, PLA2G15,
AURKAIP1, SOCS4, MINDY4, TECR, NQO2, SPANXA1, CCND3, PTPRN, PLEC, ASL, CCN5, NTRK3, SLC10A3, FXYD2, RUSC1, CCDC88B, MUC12, PCDH15, RHOF, B3GAT3, C1QL1, NPPB, CDC42EP1, DYNLL2, RABIF,
GABARAP, URGCP-MRPS24, FAM120C, CARHSP1, ADI1, TRAPPC1, LRP10, TP53INP2, CCL2, NEFL, PRDX2, FBXL15, CMBL, BROX, PSMD2, CHCHD7, TSKU, BUD23, HMOX2, CCDC107, BRMS1L, G0S2, FLCN, FOXO1, MDM2,
TACR1, RGS4, MTHFD2L, EFEMP2, SLC25A23, BLOC1S1, GALR2, TIMP2, PLEKHF1, RGMB, ZNF354B, CCDC24, BCL3, SAFB2, BAK1, MDFIC, ZNF644, ZNF488, COQ8A, RGS2, CCNE1, POMGNT2, IFITM2, RCOR3, CAPN5,
THAP7, TMED3, TENT5A, OLFM1, ARRDC4, ADRM1, LRWD1, PARD6A, WNT4, TNFAIP8L2-SCNM1, NME2, PLXNB1, EML3, SMPD1, POP5, CCDC184, TNIK, HAPLN3, AK1

Decreased expression (683):
DTYMK, SKA2, ID1, DHRS2, CDKN3, RAB32, RPL22L1, RAD23A, RUVBL1, DNPEP, HSPA8, HSP90AB1, TUBB, CIRBP, SNRPA, APEX1, IMPA2, MCM6, PCLO, CPNE1, EFR3A, TPM1, XPNPEP3, PPM1G, XPC,
ZXDB, BABAM2, CMSS1, FARSB, POLR2J, NONO, COX15, ANP32B, HINT2, RRM2, UBE2V2, MRPL58, HSD17B4, NF2, KRT75, RBM3, PSMD7, DGUOK, NRDC, RPL13A, SF3B3, MTHFD2, GNB1L, EWSR1, SERPINB6,
GNB1, HDGF, RPL23, HEMK1, EEFSEC, PIF1, ACBD6, SERBP1, MAP4, DNAJC5, LAMTOR1, TSPAN3, TCF25, EIF6, RNF187, SRSF2, TMSB4X, CCNI, DYNLL1, EIF4A2, FTO, NUCKS1, MELK, SNRPG, CCT7,
PFKP, CDK4, SRSF9, POLA2, SRFBP1, DHRSX, SLC30A9, ILF2, SNX17, AP3D1, SLC25A3, RTCB, CHCHD5, CHLSN, CDK14, XRN2, KPNA2, LSM14A, GAS6, EXOSC7, BUB1B, RAN, EIF3C, HDDC2, KHDRBS1,
PTMA, COA5, HMGCL, DCTN2, HADH, HOXA7, ARPIN-AP3S2, GATB, MICOS10, CAV1, MCM3, ATF4, CHURC1-FNTB, PARD3, SLC7A11, HNRNPA1, PPP1R10, NPM1, CBY1, GPC6, TRAP1, DYNLT1, PHB2, CCT5, CCNY,
PMEPA1, HAUS4, MAPKAP1, PWWP3A, STAU2, NAP1L1, CCT3, VPS39, SRSF5, HMBS, DNAJC11, STOML2, MAP3K7, UBAP1, RFT1, CNDP2, SERPINH1, MCM7, XPO1, PPP6R2, UQCRFS1, EIF2S1, HEBP1, CYB5D2, RNF103-CHMP3,
KTN1, KPNB1, TAFA5, COQ2, C16orf95, DUS2, GSTZ1, SDK1, MRPL37, RPL6, CCT6A, ACTG1, MAN1B1, COG5, NCBP1, CANX, CLNS1A, DENR, DUT, PSMD3, UBE2E3, POLR1E, CNOT7, GGA3, GATAD2B,
HNRNPDL, MKKS, LRR1, GTF3A, MTHFD1L, HDAC2, XRCC6, CMTM8, MRPL20, DHX15, DDX39B, RPA3, SMC4, PGM1, DNAJA3, PTRHD1, UBOX5, LEPROTL1, VPS54, MCRS1, CFDP1, TMED10, MAB21L4, ATP5PB, CDKAL1,
NAPRT, PGRMC2, SRD5A3, SLC12A7, LETMD1, ANP32A, COMMD6, HMGXB4, RXYLT1, ARPC4-TTLL3, EIF4EBP2, TIMMDC1, SLC38A10, CSDE1, DLGAP5, NEDD8, MORF4L1, MRFAP1, ATXN10, KAZN, PPP1CC, MRPL24, MCM5, LSM1, ITGB3BP,
EIF2S3, NFIB, DKC1, EIF2S2, THG1L, CHMP4B, POMT1, CCNB1, COMMD7, BUD31, PTGES3, C1orf53, C9orf85, CREB1, DDX39A, MYOM2, RPL26L1, GGPS1, DBN1, HNRNPD, CLTC, IMPDH2, COMMD3, SET, C6orf62,
IPO9, C1orf198, SRSF1, SNRPC, XPO5, NFYC, IFT52, LIMS1, HBS1L, SSRP1, MSRB2, PSMB5, CDCA4, DTD1, TXNRD2, DCAF8, FAF1, DNAJC1, SPSB3, ARFRP1, BCKDHA, GDI2, TRA2B, NSMCE1, C15orf61,
KLHDC2, TMX2, EBNA1BP2, SND1, ABCF2, STMP1, TRIM16, AKT3, PFDN1, CLPTM1L, TMEM203, CHD4, VIM, DCAF7, RBM10, CCNB2, AFG3L2, WNT5B, SLC9A8, ANAPC16, SRP72, RPL4, KCNN4, FES, AGGF1,
LPP, MTHFD1, CLSTN1, ORC5, PLPBP, ZNF280D, BRD9, RAB34, SEC11A, TSG101, PLK1, FANCD2, WDR3, ASPH, BIRC5, RASA4B, MRPL14, RHOBTB3, THEM6, PRR11, CORO7-PAM16, ACSF3, MAGOHB, COPZ1, NAA20,
PEX14, PSMG2, RPL34, SMG9, RPS7, EIF3M, RDX, GTPBP4, TCP1, LSM5, POLDIP2, RNF135, CDC123, IMMP1L, RBM14-RBM4, ACTR2, HP1BP3, TMED2, LNP1, QSER1, MRPS11, RHNO1, DARS2, RPS23, PES1,
ANP32E, ZFR, NCBP2, CSE1L, HNRNPK, HSPA9, BCAT2, STYXL1, TIMM9, MTG1, ATRAID, TMEM248, DRG2, EIF3L, SMARCA4, ALKBH1, RABGGTB, AVEN, NIPSNAP1, MRPS27, VBP1, THRAP3, TRIP13, LTAP1, ZBED4,
NDUFV3, DYSF, MCTS1, SPIDR, DCUN1D5, WASHC5, HIGD1A, TM9SF4, ALDH1L1, C11orf58, SUN2, PDAP1, UBE2D2, EXOC4, ANXA10, PHF19, PIGM, RAB11FIP4, UBE2E2, NSD2, TBC1D5, TMCO1, MAGEA8, RPL7, SIK2,
PDS5A, HMGB1, MRPL12, MAP2K5, SLC25A36, CMC1, EIF4EBP1, EID1, CEP41, EEF1A1, TBC1D22A, CNIH1, VPS52, RAB11A, ARHGAP35, ITGAE, QTMAN, MUSK, NACA, ZNF695, FAABTP, CAB39, USP24, OCIAD1, IFT43,
DMAC1, RAB33B, ERI3, ACAD9, IARS2, TBCD, PPP2R2A, KIF4A, MRPS9, PHF10, SHC1, FRMD5, PGLS, PKIG, ERBIN, VLDLR, CENPO, HENMT1, HJURP, CEP76, POFUT1, CENPH, OXA1L, ATP5F1A, UFSP2,
HNRNPC, PBK, CCNB1IP1, IL31RA, MED10, KIF5B, RTF2, SARS2, COG2, GPBP1, ETF1, WAC, DGCR8, MAPK14, AAAS, USP39, MYH9, CCDC163, PCNT, TRIP11, GNL3, CLIC4, ARL6IP1, SSU72, SNRPB,
GALE, AK5, PEF1, UMAD1, BTF3L4, TBC1D7, AIMP2, ANAPC7, TSEN15, KIF18B, PSMA1, PTPRG, SLC39A14, TMEM80, PRPF19, SRSF3, INTS4, MRPL45, TPGS1, ZNF469, IGBP1, JARID2, MROH1, CSTF1, PCDHB11,
KNOP1, PTP4A2, CSKMT, EXOSC2, CAMK2D, DCTN6, MLH1, MAGT1, ADSL, COA4, CCNQ, MKI67, LRRN1, DDB2, SLC39A1, TTL, FASTKD4, PCYT1A, SNX6, TIMM8B, USO1, TMBIM4, PSMA5, FGGY, LIAS,
ZCWPW1, SLC27A3, CCDC14, MRPS18B, SCLT1, TNS3, MICU1, DCAF10, PRKDC, ZCRB1, CDC20, IMMT, GTF2H1, SUPT16H, FAM111A, CPSF3, CCND2, KAT14, ARHGAP11A, MAGEA1, PSMA2, RPL18, TTF2, PCBP1, TAF12,
ANKS3, CCBE1, PPA2, HNRNPU, COQ9, COMT, HAX1, CINP, CENPA, PSMB1, METAP2, TRIT1, CHAC1, CNNM2, ANKRD11, KCNMA1, RBM5, RAP1B, RNF144A, NCAPD2, HSPA5, MCM8, KCMF1, MED28, ABCC4,
PRDX3, NSMCE2, NUDC, CHCHD3, MRPL33, PFDN2, GTF3C3, RBMS3, PALLD, FSTL1, DNAJB12, HAT1, ARMC7, N4BP1, MRPL46, RPL17-C18orf32, HSPD1, TOP2A, PIK3R4, MRPL57, PLOD1, HSPE1, ZMIZ1, ADNP2, XRCC5,
TPX2, TXNRD1, MTUS1, ADCY8, LHPP, CCT8, LONP2, SCFD2, EIF3H, VCL, COX18, CSAG3, ZBTB25, EVL, PYCR3, MRPL40, DDX17, ASH1L, IDH3B, ATP9B, ERMARD, SPAG7, JPT2, NDUFA6, TCP11L1,
CNOT10, SSR1, RPS15A, PDXK, THNSL2, TMEM14B, DIDO1, PABPC1, ASF1A, CKS1B, SNX5, METTL6, POLR3K, HSD17B11, VDAC1, FANCC, HNRNPAB, LRRC37B, PRPF4, COL16A1, EPHB2, RSRC1, MAP3K20, CCT2, HIGD2A,
KDELR1, SAMM50, DOCK5, PABPC4, CALM2, TLCD3A, HTATSF1, RMDN3, EZH2, CDC16, DDX5, HIKESHI, TMEM45A, CBX3, CHCHD6, RAD51B, TKFC, CAMLG, RAD21, ARFGAP3, PARK7, MSH5, TGFB2, EVI5L, UROS,
DPH5, CENPE, YWHAZ, CAP1, TCF12, DDX49, FBXO9, ATF6

Set: CB-44-RT90_10uM
Dose=10uM, Pivagabine, CRF Receptor Antagonists targeting CRHR1, CRHR2 (Novartis, 68888)
Link: https://pubchem.ncbi.nlm.nih.gov/compound/68888
